Organism: Homo sapiens
Source: Harmonizome dataset CMAP Signatures of Differentially Expressed Genes for Small Molecules
Set type: small molecule perturbation
Association: gene-small molecule associations by differential expression of gene following small molecule perturbation
Measurement: gene expression by microarray

Increased expression (99):
- ABCC2 (ATP binding cassette subfamily C member 2)
- ABHD2 (abhydrolase domain containing 2, acylglycerol lipase)
- ACBD4 (acyl-CoA binding domain containing 4)
- ACKR5 (atypical chemokine receptor 5)
- ADORA3 (adenosine A3 receptor)
- ADRA1A (adrenoceptor alpha 1A)
- AKAP7 (A-kinase anchoring protein 7)
- ALOX5 (arachidonate 5-lipoxygenase)
- ARHGEF10 (Rho guanine nucleotide exchange factor 10)
- ARID1A (AT-rich interaction domain 1A)
- B3GNT3 (UDP-GlcNAc:betaGal beta-1,3-N-acetylglucosaminyltransferase 3)
- BCL2L1 (BCL2 like 1)
- BTN3A1 (butyrophilin subfamily 3 member A1)
- C10orf95 (chromosome 10 open reading frame 95)
- C1orf105 (chromosome 1 open reading frame 105)
- CA1 (carbonic anhydrase 1)
- CA5B (carbonic anhydrase 5B)
- CA9 (carbonic anhydrase 9)
- CASP1 (caspase 1)
- CCKAR (cholecystokinin A receptor)
- CCL21 (C-C motif chemokine ligand 21)
- CD6 (CD6 molecule)
- CDON (cell adhesion associated, oncogene regulated)
- CHRNE (cholinergic receptor nicotinic epsilon subunit)
- CNOT2 (CCR4-NOT transcription complex subunit 2)
- CROCC (ciliary rootlet coiled-coil, rootletin)
- CRYGD (crystallin gamma D)
- DUSP2 (dual specificity phosphatase 2)
- DVL3 (dishevelled segment polarity protein 3)
- EHBP1L1 (EH domain binding protein 1 like 1)
- ETV7 (ETS variant transcription factor 7)
- FAM182B (family with sequence similarity 182 member B)
- FBXL2 (F-box and leucine rich repeat protein 2)
- FGF16 (fibroblast growth factor 16)
- FGFBP1 (fibroblast growth factor binding protein 1)
- FUT7 (fucosyltransferase 7)
- GIMAP5 (GTPase, IMAP family member 5)
- GM2A (ganglioside GM2 activator)
- GNAS (GNAS complex locus)
- GRM2 (glutamate metabotropic receptor 2)
- HDAC5 (histone deacetylase 5)
- IGF2-AS (IGF2 antisense RNA)
- IGFBP3 (insulin like growth factor binding protein 3)
- IQSEC2 (IQ motif and Sec7 domain ArfGEF 2)
- ITGB3 (integrin subunit beta 3)
- ITGB4 (integrin subunit beta 4)
- KCNS1 (potassium voltage-gated channel modifier subfamily S member 1)
- KDM4C (lysine demethylase 4C)
- KLK5 (kallikrein related peptidase 5)
- KRT24 (keratin 24)
- LBP (lipopolysaccharide binding protein)
- LGALS9 (galectin 9)
- LHB (luteinizing hormone subunit beta)
- LINC00574 (long independently transcribed non-coding RNA 574)
- LOC100131532 (uncharacterized LOC100131532)
- LTC4S (leukotriene C4 synthase)
- MAFF (MAF bZIP transcription factor F)
- MARK4 (microtubule affinity regulating kinase 4)
- MCF2L (MCF.2 cell line derived transforming sequence like)
- MFAP3L (microfibril associated protein 3 like)
- MINK1 (misshapen like kinase 1)
- MYCL (MYCL proto-oncogene, bHLH transcription factor)
- MYF5 (myogenic factor 5)
- NMT2 (N-myristoyltransferase 2)
- NPY (neuropeptide Y)
- NRF1 (nuclear respiratory factor 1)
- OGFR (opioid growth factor receptor)
- OR3A3 (olfactory receptor family 3 subfamily A member 3)
- PARP16 (poly(ADP-ribose) polymerase family member 16)
- PCDHB8 (protocadherin beta 8)
- PDE4DIP (phosphodiesterase 4D interacting protein)
- PDHA2 (pyruvate dehydrogenase E1 subunit alpha 2)
- PIM2 (Pim-2 proto-oncogene, serine/threonine kinase)
- PIN1P1 (peptidylprolyl cis/trans isomerase, NIMA-interacting 1 pseudogene 1)
- PLAC4 (placenta associated 4)
- POMT2 (protein O-mannosyltransferase 2)
- POU2F2 (POU class 2 homeobox 2)
- PPP1R14D (protein phosphatase 1 regulatory inhibitor subunit 14D)
- PSG6 (pregnancy specific beta-1-glycoprotein 6)
- RNF40 (ring finger protein 40)
- RRP12 (ribosomal RNA processing 12 homolog)
- SEC24D (SEC24 homolog D, COPII component)
- SKIC8 (SKI8 subunit of superkiller complex)
- SLC25A37 (solute carrier family 25 member 37)
- SLC5A2 (solute carrier family 5 member 2)
- SNAPC5 (small nuclear RNA activating complex polypeptide 5)
- SNX13 (sorting nexin 13)
- SPINK1 (serine peptidase inhibitor Kazal type 1)
- STAC (SH3 and cysteine rich domain)
- STK11 (serine/threonine kinase 11)
- TBL2 (transducin beta like 2)
- TLR4 (toll like receptor 4)
- TP53I11 (tumor protein p53 inducible protein 11)
- UPF3A (UPF3A regulator of nonsense mediated mRNA decay)
- ZC3H13 (zinc finger CCCH-type containing 13)
- ZFHX2 (zinc finger homeobox 2)
- ZFP36L2 (ZFP36 like 2 zinc finger CCCH-type)
- ZNF230 (zinc finger protein 230)
- ZNF862 (zinc finger protein 862)

Decreased expression (99):
AAR2, ACOX3, ADM, ADPRM, APBB3, B3GNT2, BCAS1, BMP4, BRINP3, CABYR, CASP3, CCDC47, CD79B, CDK3, CEP72, CGA, CHST11, CLCN5, CLDN15, COG4, CORO2A, CUTC, CYP17A1, DDX6, DUSP5,
EMSY, ENTPD7, ERMAP, ERN2, FAM53B, FBXO31, FKBP5, FLRT3, GABRB2, GATC, GDAP1, GINS4, GLB1L2, GNG4, GRWD1, H2BC10, HOOK1, HOXC10, HP1BP3, HPSE, IFI35, KCNN4, KDM5C, LRP5, MATCAP2,
MFSD11, MTCL1, MVD, NEK11, NOTCH1, NUDT18, NUS1P3, OR7E156P, PADI1, PDIA3, PHEX, PIBF1, PKN1, PLEKHB1, PLEKHO2, POLL, PRR14L, PTCD2, PUS1, RAB11FIP5, RAC3, RFX7, RGS17, RIBC2, RNF122,
ROBO1, RPL13P5, SGPP1, SHARPIN, SLC26A6, SLC68A1, SPINK4, SPINK5, SPRYD7, TGFBRAP1, TICAM1, TMEM62, TRIM25, TSPYL2, TTLL1, TUBA3C, ULBP2, USB1, VAX2, WDR46, XAB2, XPNPEP3, ZDHHC14, ZNF668

Set: naftidrofuryl-2622
